Organism: Homo sapiens
Source: Harmonizome dataset Tahoe Therapeutics Tahoe 100M Perturbation Atlas
Set type: drug perturbation
Association: gene-drug perturbation associations by differential expression of gene following drug perturbation
Measurement: gene expression by RNA-seq

Increased expression (100):
VCL, FAM13A, MEF2A, VMP1, ZSWIM6, NFAT5, HSP90AA1, TLE4, UBR5, FNDC3B, CRH, SLITRK6, IGFBP3, HNRNPC, DTNA, HSP90B1, TOP2A, PTPRM, SLIT2, PTPRD, PACS1, SP100, HILPDA, EXT1, MACF1,
RBPJ, TPM1, PDLIM5, IMMP2L, PCBP2, GPBP1, EGR1, RPS6, STAT3, FNDC3A, HIVEP2, WAC, PFKFB4, AMOTL1, HELZ, ZNF148, THBS1, FRMD5, NPAS2, RNF145, TRA2A, MCL1, LINGO2, SLC2A3, ASPH,
PDE4D, PABPC1, PPM1D, CTNND1, QKI, SENP6, SMURF2, KCTD16, INTS6, FLT1, MYO1E, TMTC2, FERMT2, ASCC3, MED13, CRIM1, EHBP1, VEGFA, SEC31A, KHDRBS3, SMG6, KAT6B, RAD51B, EIF2AK2, KDM2A,
SIK3, FAM162A, B2M, EPAS1, SCAPER, RERE, RCOR1, PCM1, PCBP3, TPM4, PLOD2, DNM3, ASH1L, SIK2, EPC2, SETBP1, TIMP3, TIMP2, RPL19, ADAMTS1, HSP90AB1, HSPD1, SETD5, HIP1, TOP1

Decreased expression (100):
- MEIS2 (Meis homeobox 2)
- COL1A1 (collagen type I alpha 1 chain)
- SYT1 (synaptotagmin 1)
- PTMA (prothymosin alpha)
- ACTG1 (actin gamma 1)
- CDH10 (cadherin 10)
- CEMIP (cell migration inducing hyaluronidase 1)
- LPIN1 (lipin 1)
- DDX1 (DEAD-box helicase 1)
- SOS1 (SOS Ras/Rac guanine nucleotide exchange factor 1)
- NCAM2 (neural cell adhesion molecule 2)
- AOPEP (aminopeptidase O (putative))
- FMN1 (formin 1)
- GOLGA4 (golgin A4)
- CD55 (CD55 molecule (Cromer blood group))
- STC1 (stanniocalcin 1)
- HIF1A (hypoxia inducible factor 1 subunit alpha)
- TMSB10 (thymosin beta 10)
- DDX5 (DEAD-box helicase 5)
- TENT5A (terminal nucleotidyltransferase 5A)
- AKAP12 (A-kinase anchoring protein 12)
- H3-3B (H3.3 histone B)
- CADM2 (cell adhesion molecule 2)
- VIM (vimentin)
- RBMS3 (RNA binding motif single stranded interacting protein 3)
- RPL38 (ribosomal protein L38)
- AP3B1 (adaptor related protein complex 3 subunit beta 1)
- TRIO (trio Rho guanine nucleotide exchange factor)
- CCND1 (cyclin D1)
- LSAMP (limbic system associated membrane protein)
- MATR3 (matrin 3)
- PHF3 (PHD finger protein 3)
- MT2A (metallothionein 2A)
- NUFIP2 (nuclear FMR1 interacting protein 2)
- GNAS (GNAS complex locus)
- TPT1 (tumor protein, translationally-controlled 1)
- GULP1 (GULP PTB domain containing engulfment adaptor 1)
- RPS24 (ribosomal protein S24)
- HSPA5 (heat shock protein family A (Hsp70) member 5)
- USP3 (ubiquitin specific peptidase 3)
- ATXN10 (ataxin 10)
- RPL4 (ribosomal protein L4)
- PDE8A (phosphodiesterase 8A)
- NRP1 (neuropilin 1)
- PLEKHA5 (pleckstrin homology domain containing A5)
- NRIP1 (nuclear receptor interacting protein 1)
- ANKS1B (ankyrin repeat and sterile alpha motif domain containing 1B)
- COL3A1 (collagen type III alpha 1 chain)
- AKT3 (AKT serine/threonine kinase 3)
- CD36 (CD36 molecule (CD36 blood group))
- TBX2 (T-box transcription factor 2)
- KLF6 (KLF transcription factor 6)
- EIF4A1 (eukaryotic translation initiation factor 4A1)
- HMGA1 (high mobility group AT-hook 1)
- RNF213 (ring finger protein 213)
- IGF2R (insulin like growth factor 2 receptor)
- FBXW7 (F-box and WD repeat domain containing 7)
- MDM2 (MDM2 proto-oncogene)
- TAS2R14 (taste 2 receptor member 14)
- DCBLD2 (discoidin, CUB and LCCL domain containing 2)
- UBE2O (ubiquitin conjugating enzyme E2 O)
- PSD3 (pleckstrin and Sec7 domain containing 3)
- TCF7L2 (transcription factor 7 like 2)
- MAP1B (microtubule associated protein 1B)
- NCOR2 (nuclear receptor corepressor 2)
- NRG1 (neuregulin 1)
- HAND2 (heart and neural crest derivatives expressed 2)
- SLC16A3 (solute carrier family 16 member 3)
- ARID5B (AT-rich interaction domain 5B)
- RPL34 (ribosomal protein L34)
- NCOR1 (nuclear receptor corepressor 1)
- ZNF804A (zinc finger protein 804A)
- RFC3 (replication factor C subunit 3)
- IGF1R (insulin like growth factor 1 receptor)
- SYNJ2 (synaptojanin 2)
- DYNC1H1 (dynein cytoplasmic 1 heavy chain 1)
- ANXA2 (annexin A2)
- IARS1 (isoleucyl-tRNA synthetase 1)
- AFDN (afadin, adherens junction formation factor)
- PHOX2B (paired like homeobox 2B)
- KIF21A (kinesin family member 21A)
- OSMR (oncostatin M receptor)
- TRIB2 (tribbles pseudokinase 2)
- BMERB1 (bMERB domain containing 1)
- PRSS3 (serine protease 3)
- RPS6KC1 (ribosomal protein S6 kinase C1)
- ZFAND6 (zinc finger AN1-type containing 6)
- LTN1 (listerin E3 ubiquitin protein ligase 1)
- LMAN1 (lectin, mannose binding 1)
- SCLT1 (sodium channel and clathrin linker 1)
- CDC27 (cell division cycle 27)
- ANGPT1 (angiopoietin 1)
- HERC4 (HECT and RLD domain containing E3 ubiquitin protein ligase 4)
- CMSS1 (cms1 ribosomal small subunit homolog)
- MAPK10 (mitogen-activated protein kinase 10)
- TBC1D5 (TBC1 domain family member 5)
- RO60 (Ro60, Y RNA binding protein)
- TOX (thymocyte selection associated high mobility group box)
- SEMA3C (semaphorin 3C)
- KLHL5 (kelch like family member 5)

Gene list: Vinblastine (sulfate)_CHP-212
Vinblastine (sulfate) perturbation in CHP-212 cell line (Tahoe Therapeutics)
